ANKRD61
Homo sapiens, CM4AI KOLF21J CRISPRi Gene Perturbation Atlas, Harmonizome

Up-regulated genes (204):
ABCA10, ACD, ADAM18, ADCY10, ADRA1D, AGAP2, ALDH3A1, ANP32A, ANXA4, AOC1, APOBEC3G, APOD, ARID5A, ARL14EPL, ARSF, ASIC4, ASPA, B4GAT1, BBS1, BCAT2, BCL6B, BLCAP, BMX, BPIFC, BTBD6,
C2orf80, CABP4, CARD14, CARNS1, CDC5L, CDH22, CDHR2, CELF6, CFAP276, CFAP65, CHIT1, CKM, CLEC14A, CLEC18C, CNGB1, COL19A1, CPAP, CSMD3, CSNK2A3, CXCL2, CXCR4, CYP26C1, CYP2C18, CYP4F8, DACT3,
DEFB134, DMC1, DUSP29, DYNAP, ECT2L, EDAR, ESR1, FAM240A, FAM3D, FBXO47, FCN3, FCRL5, FIMP1, FKBP7, FOXJ1, FRMD5, GH2, GINS2, GLB1L2, GNMT, GPR20, GRN, GRXCR2, GTF2A1L, HIF1A,
HIGD1B, HNF1A, IDI2, IL40, IRAG2, IRF8, ITGAX, KCNA2, KCNF1, KLF1, KLHL17, KLLN, KRTAP5-11, LCN1, LIFR, LIPT1, LRRC14B, LRRC32, LRRN4CL, LY6K, LYRM2, MAB21L1, MAGEA2, MAP3K7CL, MEIOSIN,
MEIS1, MEMO1, MFSD6L, MGAM2, MMP20, MMRN2, MS4A5, MST1, MT3, MTTP, MXRA5, NCCRP1, NFIX, NHLH1, NHLRC1, NPIPA8, NR4A3, NT5C1A, NUDT18, OAS1, OASL, ODAD1, OLFML1, OLIG1, OPLAH,
PAGE2B, PAK1IP1, PAX5, PAX9, PCDHB12, PCDHB7, PCDHGB6, PCP4L1, PDYN, PDZD9, PITX2, PKD2L1, PLA2G10, PLA2G2C, PLA2G4E, PLG, PNOC, POPDC2, PPP1R3E, PRKAR1A, PRM1, PROZ, PRPH, PRRT1B, PRSS33,
PRSS38, PTH2, PVRIG, QTRT1, RAPSN, REELD1, RGS22, RIIAD1, RNF112, RPRD2, SAMD11, SCNN1G, SGCA, SHH, SIGLEC15, SIM2, SLC26A1, SLC2A7, SLC46A2, SLCO1C1, SOST, SPEF1, SPEM2, SPMIP1, SPSB3,
SS18L2, ST6GALNAC2, SULT1A3, SUMO4, SUPV3L1, SYCP2, SYNPO, TEX36, TEX53, TLDC2, TMEM132E, TMEM190, TMEM204, TMOD4, TMPRSS4, UBE2Q2, UPK1A, UPK3A, USP20, VCX2, WFDC13, XRCC4, ZBBX, ZEB1, ZNF589,
ZNF609, ZNF723, ZNF750, ZNF789
